Organism: Homo sapiens
Source: Enrichr library LINCS L1000 Chem Pert
Set type: genes differentially expressed after treatment with a drug or compound
Resource: https://clue.io/

Up-regulated or higher (118):
- GRWD1 (glutamate rich WD repeat containing 1)
- ZNF862 (zinc finger protein 862)
- ECH1 (enoyl-CoA hydratase 1)
- ATPAF2 (ATP synthase mitochondrial F1 complex assembly factor 2)
- FTSJ1 (FtsJ RNA 2'-O-methyltransferase 1)
- CALU (calumenin)
- FAM149B1 (family with sequence similarity 149 member B1)
- IL22RA1 (interleukin 22 receptor subunit alpha 1)
- PHKB (phosphorylase kinase regulatory subunit beta)
- SFI1 (SFI1 centrin binding protein)
- DSTN (destrin, actin depolymerizing factor)
- CA14 (carbonic anhydrase 14)
- PYGO1 (pygopus family PHD finger 1)
- ANKRD10 (ankyrin repeat domain 10)
- APOC1 (apolipoprotein C1)
- FZD3 (frizzled class receptor 3)
- XPNPEP1 (X-prolyl aminopeptidase 1)
- UGCG (UDP-glucose ceramide glucosyltransferase)
- ATXN10 (ataxin 10)
- REG1CP (regenerating family member 1 gamma, pseudogene)
- EMC7 (ER membrane protein complex subunit 7)
- G3BP1 (G3BP stress granule assembly factor 1)
- POLR1C (RNA polymerase I and III subunit C)
- LAP3 (leucine aminopeptidase 3)
- ARHGAP35 (Rho GTPase activating protein 35)
- COMMD10 (COMM domain containing 10)
- GPR107 (G protein-coupled receptor 107)
- ATP2B1 (ATPase plasma membrane Ca2+ transporting 1)
- GABRB3 (gamma-aminobutyric acid type A receptor subunit beta3)
- BAHCC1 (BAH domain and coiled-coil containing 1)
- CBX3 (chromobox 3)
- GGA2 (golgi associated, gamma adaptin ear containing, ARF binding protein 2)
- NPM1 (nucleophosmin 1)
- ANGPTL2 (angiopoietin like 2)
- PNP (purine nucleoside phosphorylase)
- FBXL12 (F-box and leucine rich repeat protein 12)
- CDC20 (cell division cycle 20)
- EHD2 (EH domain containing 2)
- TAF1A (TATA-box binding protein associated factor, RNA polymerase I subunit A)
- CENPF (centromere protein F)
- FRY (FRY microtubule binding protein)
- GREB1 (growth regulating estrogen receptor binding 1)
- CLDN7 (claudin 7)
- CD44 (CD44 molecule (IN blood group))
- SYK (spleen associated tyrosine kinase)
- ARG2 (arginase 2)
- DDX28 (DEAD-box helicase 28)
- HCFC2 (host cell factor C2)
- EIF1AX (eukaryotic translation initiation factor 1A X-linked)
- ALDH4A1 (aldehyde dehydrogenase 4 family member A1)
- ARHGEF17 (Rho guanine nucleotide exchange factor 17)
- MPC2 (mitochondrial pyruvate carrier 2)
- DUSP3 (dual specificity phosphatase 3)
- DYRK2 (dual specificity tyrosine phosphorylation regulated kinase 2)
- GUF1 (GTP binding elongation factor GUF1)
- ARID5B (AT-rich interaction domain 5B)
- AMDHD2 (amidohydrolase domain containing 2)
- FGF5 (fibroblast growth factor 5)
- DSN1 (DSN1 component of MIS12 kinetochore complex)
- CYLD (CYLD lysine 63 deubiquitinase)
- CCL25 (C-C motif chemokine ligand 25)
- UTP14A (UTP14A small subunit processome component)
- CDK5RAP3 (CDK5 regulatory subunit associated protein 3)
- ATP11A (ATPase phospholipid transporting 11A)
- EPM2A (EPM2A glucan phosphatase, laforin)
- GARRE1 (granule associated Rac and RHOG effector 1)
- KIF20A (kinesin family member 20A)
- NABP1 (nucleic acid binding protein 1)
- NRCAM (neuronal cell adhesion molecule)
- EI24 (EI24 autophagy associated transmembrane protein)
- DSG2 (desmoglein 2)
- ANKRD17 (ankyrin repeat domain 17)
- HOPX (HOP homeobox)
- ADCYAP1 (adenylate cyclase activating polypeptide 1)
- LIPA (lipase A, lysosomal acid type)
- EN1 (engrailed homeobox 1)
- PKP3 (plakophilin 3)
- CA7 (carbonic anhydrase 7)
- SLC35A1 (solute carrier family 35 member A1)
- HBB (hemoglobin subunit beta)
- PWP1 (PWP1 homolog, endonuclein)
- PPP2R5B (protein phosphatase 2 regulatory subunit B'beta)
- RAD50 (RAD50 double strand break repair protein)
- PPP2R5C (protein phosphatase 2 regulatory subunit B'gamma)
- NPC1 (NPC intracellular cholesterol transporter 1)
- FGF6 (fibroblast growth factor 6)
- BCLAF1 (BCL2 associated transcription factor 1)
- CACNA1I (calcium voltage-gated channel subunit alpha1 I)
- HLA-DRA (major histocompatibility complex, class II, DR alpha)
- APOO (apolipoprotein O)
- GZMA (granzyme A)
- KLHL21 (kelch like family member 21)
- MAMLD1 (mastermind like domain containing 1)
- TARBP1 (tRNA guanosine 2 -O-methyltransferase TARBP1)
- VAPB (VAMP associated protein B and C)
- RNF167 (ring finger protein 167)
- CYTH1 (cytohesin 1)
- CD244 (CD244 molecule)
- FGFR1 (fibroblast growth factor receptor 1)
- TLCD3A (TLC domain containing 3A)
- PRR7 (proline rich 7, synaptic)
- ABCC6 (ATP binding cassette subfamily C member 6)
- APMAP (adipocyte plasma membrane associated protein)
- CEP104 (centrosomal protein 104)
- ASGR2 (asialoglycoprotein receptor 2)
- GNPDA1 (glucosamine-6-phosphate deaminase 1)
- HNF4G (hepatocyte nuclear factor 4 gamma)
- CCND2 (cyclin D2)
- ADAMTS7 (ADAM metallopeptidase with thrombospondin type 1 motif 7)
- DYSF (dysferlin)
- CFH (complement factor H)
- CCR9 (C-C motif chemokine receptor 9)
- ZNF821 (zinc finger protein 821)
- TMEM230 (transmembrane protein 230)
- UBQLN2 (ubiquilin 2)
- ARHGAP33 (Rho GTPase activating protein 33)
- AURKA (aurora kinase A)
- ADSL (adenylosuccinate lyase)

Down-regulated or lower (112):
APAF1, FAM135A, CLEC10A, DKC1, PRKCH, BIRC2, HEPH, INF2, IGF2BP2, ARID3B, KPLCE, CACFD1, COPB2, ATP2A3, ELK1, RETREG2, CYB5B, CLEC1B, ADAMTS2, G3BP2, RAI14, COPS2, PIK3R4, ARMC6, RSRP1,
PLPP1, CRISP3, HBQ1, EIF3M, ULK2, PTK2, AP3D1, ARHGAP19, CAPN6, CNOT1, BABAM2, ARHGEF6, HNRNPH2, ACAA1, ARHGAP35, ZNF274, BEGAIN, GMNN, ARHGAP22, ABHD6, ATF4, ALDH6A1, EPRS1, CUL3, ATP6V0A1,
KCNH6, FAM182B, CAPZA1, ERG, RFX5, PFKL, ING1, RELB, APOA1, EHMT1, MAPKBP1, DYRK1B, COL18A1, CCL5, ALDOA, CASP10, IGHM, DPT, CENPC, CBLB, ADO, DBR1, KRT8P12, COMT, NGRN,
REX1BD, AP3S2, HSD17B12, TANC2, NOLC1, BLOC1S1, ITGB3, DHX9, HESX1, DDX47, ACSL5, CAPRIN1, CFAP410, NRGN, TNFAIP8, FAM174B, DICER1, GDI2, EPS8L2, GRM1, FKBP1A, DUSP4, TIMM22, GABRP, ACTL7A,
CSF2RA, CSN3, NR2F6, CEP76, NPBWR2, HEXB, CKLF, DNM2, ALOX5, COCH, ZNF593, CNTNAP1

Gene set: CPC007 HCC515 6H-emetine hydrochloride-10.0
